Organism: Homo sapiens
Source: CM4AI KOLF21J CRISPRi Gene Perturbation Atlas, Harmonizome

Up-regulated genes (206):
RAMACL, CLC, SPINT3, CHRFAM7A, CA7, SEC24A, C6orf58, CFAP57, SHC4, DMBX1, DCST2, ODAD1, CACNG2, BIN2, GAD1, ZNF813, FAM3D, FIZ1, CNTNAP2, SEZ6L2, FMO3, KLRK1, RSRC2, OVOL1, PIWIL1,
TMEM106A, CD48, FLT3LG, GLUD2, ACKR2, CYP2C8, PRDM6, OPLAH, ABLIM3, MYH15, GBX1, STRIT1, GNGT1, ZFP57, SLC66A1, TMPRSS4, RELA, LSMEM1, SEC31A, TRMT11, HMGCLL1, CACNG3, LTC4S, ADAM20, PLGLB1,
TMEM52B, PABPC1L2A, OR52K1, RASGRP3, TIGD6, TBXT, YPEL4, PIK3R5, KLHL31, H2BC6, MAP4K4, WFDC11, FAM50B, GGACT, GOLGA6L7, LRRC24, PATE1, POC1B-DUSP6, CDHR4, SMIM47, DES, HADHA, SOX10, VPREB3, LRRIQ3,
TMEM179, DAO, PLCXD3, SVEP1, SLX4IP, NPIPB8, GNB2, MAP3K6, TNS4, ZNF286A, RNASE4, DLX4, FAM161A, TAS2R43, FGF4, ZNF124, ARHGAP40, FETUB, SATB1, GABRR2, ANXA8, MORC3, DMP1, SULT1A3, RAB44,
CD160, LY6G6C, PLAAT4, TLK2, SEMA3G, TNFSF13, GOLGA6C, LOC124902436, DNAJB9, BTNL2, PANO1, NFIX, SAMD5, ASPHD2, PRDM15, POTEJ, FXYD2, HAO2, SMYD1, ZHX2, MLN, PNLIPRP3, NXPH4, KCNJ12, ANKRD62,
RS1, LOC124909439, CYP2C19, KCNE1, P2RX5, OR2J2, MYF5, KLHL6, SP7, ERVV-2, CCL1, HRH4, TPSAB1, GRIN3B, MASP2, LRIT3, CACYBP, SLC4A1, SPINK13, NADK2, NMU, TACSTD2, PRCP, ELF4, OTOP3,
C9orf57, C16orf86, TMEM86B, GDNF, KLF13, PTPRB, HMGN1, ZFAND4, YJU2B, AHRR, ZNF467, CD34, ANKRD61, ITGAM, LANCL3, FGR, ENPP3, CFAP144, RNF183, TLR6, BHLHE40, CCT5, TTBK1, TTC21A, AGBL3,
RGS16, TMIGD2, LRRC26, ANKRD66, KCNV1, NRG2, SPAAR, SEMA6B, WNT6, CRLF2, C1orf141, MAG, SLCO2A1, NR5A1, GSDMA, FAM186A, RRAS2, RNF39, SUGT1, CFAP45, MID1, TMEM86A, STKLD1, PROX1, ADAM21,
SSTR1, IRF8, PCDHB10, GJD3, RPL6, LAIR1

Silenced gene: MED28
